# MED25

Organism: Homo sapiens
Source: CM4AI KOLF21J CRISPRi Gene Perturbation Atlas, Harmonizome

Up-regulated genes (246):
NUS1, DRC1, ZBTB7C, CXCL13, IRAG2, BLTP3A, CDO1, SLC22A16, LRRC4C, C2CD4D, DIO2, ZNF516, CGB7, CLDN22, PPP1R42, PTGS2, ZNF703, ANGPTL3, ADCK5, SLC9A3, TMEM232, FAM163A, TCP11, GNB1, PRH2,
SAA1, GPD1, CDK5RAP3, TMIE, VCX3B, MAN1A2, REEP1, LILRA2, CADM2, STX2, CLEC4A, IFIT2, ELAVL3, DLX4, PABPC4, CD200R1, C1orf94, DRC5, SLC2A9, SLC25A19, APOBEC1, SPAAR, DLX3, MTR, HMGCLL1,
C1QTNF9, COBLL1, CYP3A4, CIMIP2C, VXN, HS6ST2, SOX1, SULT2B1, KCTD3, MN1, XCR1, DYTN, COL5A3, NTSR2, SETD2, CLEC4M, CHRNB3, AGAP4, DBR1, ULBP1, LETM1, NIN, CCDC190, HAO2, SLC35G5,
C11orf97, ELMOD2, NXPH3, RNF215, RANBP2, UFD1, GLYAT, IL2RB, SLFN14, CFAP119, DDX49, ABCC9, RHAG, PCDHA2, C7orf57, PDZD9, TBX1, ASGR2, TNFRSF6B, RSBN1L, PCDHGA5, TTR, SYCP2, MTNR1B, ACE2,
SLC5A10, CNTN6, DDX4, CAPN14, PCDH8, MISP3, DACT3, PKDREJ, OTOGL, DHRS11, DIRAS2, ERICH6, NPIPB9, IGFL2, KISS1, CFAP299, SRRM5, MYO1C, ELMO1, ACOD1, ZNF727, GJA5, C5orf52, NGB, POLR3C,
GNMT, GOLGA8K, OR1R1, HSD11B1, PDE1B, LY6G6C, ZDHHC21, OPRK1, SOWAHB, CNGB1, SF3A2, PCDHA5, C11orf42, PRAP1, SLC26A4, LENG9, PCDHGA2, RTN4RL1, LRRC73, HPX, NOTUM, CPHXL2, ACER3, GPR83, MSX1,
BHMT, IL17B, PRB1, NTRK2, PPM1K, LUC7L2, ITGAM, SEPTIN12, TAS2R5, KIF25, NMBR, TYR, NPIPA8, ZNF77, HRCT1, GPR149, KCND3, SFTPB, NLRP14, NRXN1, CACNA2D4, ZAP70, TLR5, NUTM2A, ELOVL3,
GPR34, CRYAA, COL6A2, PCDHGA3, ZNF831, ZNF354B, PCDHGA11, HSCB, CLEC5A, CNR2, ZNF593OS, SEL1L2, LMAN1, AOC1, HES2, SLC5A9, H4C14, SLC10A5, BRINP3, PRR23A, CLEC4G, CDH18, EZHIP, PRR20G, PRMT9,
TMIGD2, PTP4A1, ANKAR, NAA30, SKOR2, STARD6, TNFSF10, SAP25, GDA, CNTFR, ACKR1, ATOH7, OR10AG1, OCM2, PIGQ, DUSP9, INTS8, SPAG6, TRPV6, SFXN3, SSTR1, BPIFC, ELFN2, SHROOM1, CD79A,
NT5C1B, TMEM212, CCDC154, WDR64, LTB4R2, AJUBA, CFAP221, CHAD, CH25H, ACTN4, USP43, PCDHGB5, CDC42EP3, CYP2E1, TRADD, SMIM7, GLUD2, TMEM50B, RASSF3, AQP8, KCNA1
